Organism: Homo sapiens
Source: Enrichr library RNAseq Automatic GEO Signatures Human
Set type: genes differentially expressed between conditions of a GEO RNA-seq study

Up-regulated or higher (250):
NEMP1, UNC45A, PARG, ETNK1, AGFG2, ZNF302, ZNF616, UGDH, GLE1, ZBED8, TNFSF4, ZNF252P, ZDHHC13, CD82, JRK, CPNE1, APOBEC3D, ARL13B, GART, CYBC1, SLC26A2, ZNF397, EDC3, ZBED8L, FOCAD,
NAB2, VPS36, ZNF189, LIG4, DNAJA3, CBR4, JRKL, CHM, RBM12B, ACOX3, PIK3R2, TRIM27, POT1, HEATR5A, CEP104, ZNF175, COPB2, PIGX, ATP6V1C1, PDCD6, UNC50, TMEM168, IRF2, FAM114A2, MLEC,
PHF23, NAPEPLD, FPGT, HDHD2, INTS7, MTHFSD, CNDP2, CASP8AP2, TIMMDC1, JPT2, EYA3, PURA, C18orf54, ZNF623, TRIM56, KIAA1671, RER1, PLPBP, ARMC10, DYNC1I2, ORC2, PRXL2B, MEN1, M6PR, ZFP41,
ZBED5, PIGN, UTP14C, DBT, UBQLN4, TBC1D24, PEX11B, ATXN2, IDH1, ECHS1, CEP19, QNG1, SEC23IP, ZNF544, GPR171, PREPL, TFCP2, VPS41, LYSET, LYSMD1, USO1, ZNF691, SLC38A10, PDCD6IP, SNX1,
COA3, PREB, RAB10, CLIC5, STX6, ATG4C, ARL6, HSD17B4, LRRIQ3, EGR2, LRFN3, GVINP1, MLLT1, COQ7, BBS7, SLF2, ZKSCAN1, TRMT13, PIGF, ZNF696, SLC35B3, ILK, BCL2L13, HERC4, GALM,
AP1AR, TRMT1L, C1GALT1C1, ZNF512, DCAF7, ZNF594, WDR11, BBS10, OGDH, RSBN1L, GIN1, RPL23AP7, ARV1, NACC2, RNF170, BCORL1, KRCC1, BMP2K, ZNF585B, HOMEZ, IL27RA, DARS2, CSTF3, ZNF573, METTL13,
MSH2, ARPC5, DNAAF10, ZNF41, DHX16, KRT10-AS1, NIF3L1, APOBEC3C, FKBP15, B3GALT6, DHFR2, TMEM250, ZNF2, LARP4B, MOSPD2, ST6GAL1, ZNF234, CPOX, MTG2, UQCC1, ZSCAN29, TDRKH, MKKS, SLC30A5, RPE,
SLC71A2, TRAPPC6B, NTPCR, IGIP, IPO8, CH507-9B2.3, RALBP1, ARFRP1, TMBIM4, CKLF, ZC3H4, PTPN6, IPO13, NUP43, CREBL2, APOBEC3F, CLCN3, PAPSS1, VPS72, PDP2, APEH, AHCYL1, VPS35, DNAJC10, PDE6D,
TMEM69, VKORC1L1, GBA1, LYRM7, ZNF780A, TCAIM, ZNF140, DCAF12, ATPSCKMT, TRIM69, GOLPH3L, MBD3, NCDN, UBTD2, MTNAP1, ZNF74, SLC33A1, CLEC2D, WDR6, WBP1L, ZNF780B, BET1, IVD, LMBRD2, ASXL2,
ZNF248, ZSWIM3, ARFIP1, TTLL4, BKGD, TXNDC15, SMUG1, ACADM, TIPE2, SIRAL1, BRI3BP, MAVS, AARS1, MITD1, KRIT1, RECQL, RAB28, ABAT, IL2RG, ZFP62, SLC25A11, FBXL19, ALDH5A1, HGH1, SLX4IP

Down-regulated or lower (250):
KAT7, CDKN2AIP, TMEM183A, JUN, UBE2FP1, SPRTN, PDE4D, RLF, PER1, IKZF5, SMARCA2, ATXN7, ARL4C, ADPRM, STK17B, TGFB1, GGNBP2, PARP6, TGM4, RP5-1000K24.2, CDR2, COL6A2, SETD1A, RNF139, MYLIP,
ZNF331, ZNF800, ZFP36, DNAJB1, LMOD2, NUDT4, MARCHF5, RNF7, MAPKAPK2, TRAF6, PATL1, TENT5C, C2orf69, SPTBN1, SLC18A2, RASA2, ZNF292, SLC25A26, CHRM4, DOK2, CA14, CH507-42P11.8, TENT2, PIGA, CCDC93,
USP36, DBF4, GZF1, FBXO42, CCNT1, ZNF26, TFDP2, KCTD20, PGRMC2, WDFY1, VPS37B, CTDSPL2, KLF6, MOB4, PPP1R15A, DNAJB6, REM2, WTAP, USP3, SAT1, FTH1, TRA2A, SRSF5, RP11-212D19.4, RNF138,
RBM33, BEST1, RSRC2, ADNP2, HAPSTR1, TIPARP, FOSL2, POLB, PDE4B, SYTL3, LIME1, AC125232.1, JMJD1C, CTC-527H23.1, ARL4A, DDIT3, FEM1C, YPEL5, DUSP8, ZBTB43, FBXO7, SMARCD1, MPC2, ABI1, APOM,
KLF11, AKAP8, CCNY, OSER1, MAPK1IP1L, CNBD2, SELENOK, AKIRIN2, EIF5, JUND, USP15, SH3D19, CIRBP, CCNL1, UBE2G1, TNFAIP3, RUNX3, ZNF136, H3C1, ZFAND2A, CMIP, RP11-437B10.1, ACBD3, TGFBRAP1, JUNB,
CALM1, BCLAF1, CIB1, DCTN4, MED26, MRPL10, CSRNP1, KLHL15, DUSP1, TUBA1A, UBC, PPP4R3A, RASGRP2, SGTB, FAM76B, PLIN2, RNF125, RCHY1, SPTY2D1, SPOPL, KANSL2, SCAF8, CAMLG, NRBP1, ZNF639,
CCNH, UBE2J1, RNF19B, SBDS, USF3, B4GALT1, HECA, HELZ, ZC3HAV1, HEXIM1, TVP23C, DCP1A, OPN1SW, SPDEF, HMGB2, MYADM, SUCO, GDE1, RAVER2, TOR1AIP2, SEC14L2, WHAMM, MOAP1, SNRK, FOS,
PXN, GABARAPL1, RBM38, ZNF394, PDZD8, TSC22D3, PTP4A1, GTF2B, USP30, SYAP1, ZFP91, TP53INP2, SLCO3A1, RIOK3, AMZ2P1, ASB15, TSPYL2, SLC1A2, ISCA1, JOSD1, JMJD6, ETV3, EIF1, MACO1, SRRM1,
H3-3B, TOMM20, RIT1, SLC2A3, CCNK, ZXDB, ITPRIP, JMY, PP2D1, FBXO33, MAP3K9, DEDD2, TBC1D15, SBDSP1, PDZD4, NT5C3A, RELL1, SLC25A36, HAUS3, EPC1, ZMAT4, ZNF395, PPP3CC, RAP2C, NAP1L5,
CGRRF1, FOSB, RBM15, LPP, CRY2, USP38, ZCCHC2, ARIH2, TOR1AIP1, MAP1LC3B, GNA13, USPL1, ERMN, SAMD8, ZNF451, NR1D2, WDR26, FAM53C, PTS, DENND6A, TWF1, RNF38, ATG14, EAF1, RBM39

Gene list: Resting Cd226 Effector Subsets GSE133397 1
Study: GSE133397
